# SA-89068

Organism: Homo sapiens
Source: Enrichr library LINCS L1000 Chem Pert Consensus Sigs
Set type: genes differentially expressed after treatment with a drug or compound
Resource: https://maayanlab.cloud/sigcom-lincs/#/Download

Up-regulated or higher (248):
AACS, ABCC3, ACTC1, ADD2, AGTR1, AKAP8, ALOX5AP, AMACR, AMMECR1, AOC1, AQP3, ARG1, ATXN1, ATXN7, AUTS2, AZU1, BTG1, CALML3, CALML5, CBLB, CCL13, CCL4, CCL5, CD69, CD8A,
CD8B, CDH1, CDIPT, CDK5RAP3, CDSN, CEACAM5, CEACAM6, CHCHD7, CHGB, CHMP4A, CLCA2, CLU, COL18A1, COL4A5, CORO1A, CPA3, CSF1, CSF1R, CST1, CST7, CTSG, CTSH, CTSV, CTSW, CUTA,
CXCL14, DCLK1, DDX3Y, DEPTOR, DNAJB2, DSC1, DSG1, EFNB2, EGR3, EIF1AY, ELP1, EML3, EPHA4, EPHX3, ERMP1, ESRP1, F13A1, FABP4, FAM110B, FCGBP, FGF13, FGF9, FIS1, FLG, FMOD,
FOLR2, FOSB, FOSL2, GATM, GLUL, GPC4, GPM6B, GRIA2, GSTA4, GSTK1, GSTT1, GZMA, GZMB, HDAC4, HLA-DMA, HLA-DQB2, HMGCS1, HNRNPA0, HOPX, HPGD, HSPA2, HSPG2, IGBP1, IKZF1, IL2RB,
INHBB, INSM1, IRS2, ITGAL, ITGAM, IVL, JMJD1C, KDM5D, KLHDC8A, KLK10, KLK11, KLK5, KLK6, KLK8, KLRK1, KRT1, KRT2, KRT6A, LCE2B, LCK, LEF1, LGALS8, LRIG1, LRRN3, LSS,
LY6D, LY6G6C, LYPD3, MAP7, MAST4, MCM6, MFNG, MICAL1, MINK1, MKNK1, MMP9, MSMO1, MVP, MYO1F, NCF4, NCKAP1L, NDRG1, NELL2, NKG7, NOP53, NOVA1, NPIPB3, NPRL2, NR4A3, NRCAM,
NT5DC2, NTS, OPN3, P4HTM, PBX3, PBXIP1, PCGF2, PCSK1, PCSK5, PDE4D, PDZK1IP1, PDZRN3, PER2, PEX6, PGGHG, PHF1, PHKB, PI3, PLCB1, PLK2, PPL, PRDX2, PRTN3, PTGER4, PUF60,
PYCARD, QPRT, RAB25, RASA1, RASA4, RASGRP1, RASSF1, RETREG2, RFX5, RGS16, RGS2, RHOBTB3, RIMS3, RNASE1, RNF125, RNF167, RNF44, RPS4Y1, RUSC1, S100A14, S100A6, S100A7, S100A9, S100P, SATB2,
SCD, SCUBE2, SELENBP1, SEMA4C, SEMA4D, SERPINB2, SERPINB3, SERPINB4, SERPINB7, SFRP1, SH3YL1, SIGLEC1, SLC11A2, SLC1A3, SLC27A3, SLCO2B1, SMPDL3A, SPINK5, SPP1, SPRR1B, SQLE, SRC, SRSF5, STC2, STK26,
STUB1, STX1A, TACSTD2, TARBP1, TENT5A, TFF3, TGFBR3, TGM1, THSD7A, TIMP4, TLE4, TMPRSS11E, TOX3, TUBB2A, VLDLR, VPS28, VSNL1, XCL1, XYLT1, ZC3H12A, ZC3HAV1, ZIC1, ZNF589

Down-regulated or lower (249):
TM4SF4, GMDS, ANXA10, WDR3, TFPI2, DAPK1, PDLIM7, BST2, YTHDF1, CYP1B1, ELK3, MUC5AC, ZFYVE16, LDHB, LGMN, TEX30, TPST2, KRT19, CTBS, SLC35A2, KRT7, KRT17, MGP, RPS27L, AASDHPPT,
GNG11, EIF3J, FOLR1, SIGMAR1, MYBPC1, IFIT1, TMED5, GPRC5A, MAGEA12, ARNT2, PPP1R3C, SDS, CBFB, MMP1, FAM171A1, ID1, ADRM1, NAT1, DCK, NFIB, JPT1, MN1, ETNPPL, ASPN, PRKD3,
APIP, MT1E, JCHAIN, DNAJB1, MSLN, COX7A1, IFI44, SYNM, THBS2, HMOX1, ADM, FKBP5, SLC38A1, IFI16, SH3TC1, SLC35A3, CIAO3, HS2ST1, DNAJB4, LY96, LSM1, MTERF3, ETNK1, ANPEP, SMAD1,
KRR1, GOLM1, SEL1L3, PLA1A, PLAC8, WASF1, IL6ST, TAGLN, DKK1, LOX, LOXL2, SRGN, KCNJ16, IMPA1, ZEB1, AXL, GSTO1, SMURF2, CBFA2T3, HOXC10, GMPR, BHMT, ALCAM, TXNDC9, PFKFB3,
DPYD, RAP1B, VTCN1, CCK, RRAGD, KMO, MXRA7, GNAS, CEMIP, KCTD12, ERBIN, IPO13, ARMCX3, MT2A, NNMT, SPOCK1, OSBPL9, RTP4, EIF5B, GRAMD1C, PDLIM5, HOXB6, ELOVL2, MAGEA4, PXDC1,
STXBP2, MT1H, GDF15, PSMG1, THBS1, SUZ12, CLCN4, MICAL2, TMPO, IFI27, CPVL, ZNF586, TFPI, CCNC, ABCD3, ACVR1, MAGEA3, SAV1, GLIPR1, INPP1, PDE8B, DNTTIP2, HSD17B2, EVI2A, SNAPC1,
TMT1A, XPNPEP1, ARMCX2, LMO2, CD52, SERPINA7, ABHD3, RGS10, HHEX, PLK1, SEC23IP, PXDN, ACTA2, NT5E, HSPH1, DSE, MAGEA6, MYL2, NUP85, LIMCH1, F2RL1, STEAP3, LGALS3BP, POSTN, NADK,
SOAT1, HAMP, GCLM, TMEM165, HDAC9, ALB, MFAP3L, SH3GLB1, ITGBL1, SEH1L, TIMP1, PNKP, MT1HL1, ATP6V1D, TGFB1, ALDOB, MNAT1, PLAT, COL8A1, ZMAT3, ADGRE2, ACAT2, OSBPL11, ANO1, BGN,
KRT8, RRAS2, TSPAN1, ADD3, PAK1IP1, CPB2, PVALB, FNBP1L, WWC1, SIM2, RAD54B, TRIM2, GEMIN6, LSM5, HSPA8, ABHD10, CYBA, LDLRAD4, SGK1, PIGK, ANXA1, MDFIC, MYBL1, CRP, RGS4,
LRRC40, PROM1, SLC38A4, HEY1, AKAP12, PDGFC, ZBTB20, IFIT5, PHTF2, TDO2, TNIP1, MFAP2, ADGRG6, ID3, EPHA2, FGFR2, ADIRF, CMC2, KRT18, ISG20, EPS8, PSMA7, RCN2, RSAD2
